norfloxacin-2090
Homo sapiens, Enrichr library Old CMAP

Set type: genes differentially expressed after treatment with a drug or compound
Resource: http://www.broadinstitute.org/cmap/

Up-regulated or higher (100):
CRYBG2, ZNF710, ZNF821, PEX6, SRP72, PQBP1, POLL, INPP4A, PIK3CD, HLA-DMA, REST, FAM86C1P, MMP9, PPP1R12B, BAX, SAFB2, RAPGEF5, LDB1, SEC63, CD79A, STRN3, TRPC3, EDNRA, CHST8, MAPKAPK2,
ATP2A2, H1-0, GIT1, RNF43, BAK1, LOC729806, ATP6V1G2, SLC19A1, NOP14-AS1, ZNF37BP, SULT2B1, IRF4, HOOK1, ZKSCAN1, SYCP2, SOD3, UNKL, SBNO2, SPTB, SMAD5, TLN2, PLPPR4, CALD1, TGFBRAP1, PARM1,
MAGOH2P, TSKU, SCARB2, MRTFA, ERAP1, TSC22D4, ESRRA, TNFRSF8, GPR19, USP27X, SSX3, GPRIN2, DSTYK, MRPL52, MMP14, B4GALNT1, IL15, KIAA1549L, PHKA2, SLC44A4, PER3, RIN3, FGF5, THRAP3, SLC35C1,
RSU1, SNTB1, FOSL2, OAS1, LOC257152, BAZ1B, CPD, RSPH14, GUCY1B1, ENTPD1, LMTK1, ATG10, APP, MAP1A, IGHG1, JHY, SOX13, FOXG1, TDRD3, PANK3, DEPP1, PECAM1, HDAC11, KLHL29, TFCP2

Down-regulated or lower (100):
ISYNA1, CDK3, PILRB, MCTP2, ICE2, DUSP8, KDM5C, C11orf71, POLR2F, ATF7IP2, CMKLR2, BNC1, PITPNM1, LY6G5C, OTUD3, TOPORS, TEDC2, SMG9, HOXB9, SLC35F6, NOTCH1, GAB2, PHKG2, LRP6, OLFML3,
ODF2, NUS1P3, TUBG2, RAB3A, SETD6, CRELD1, KCNMB3, DCUN1D2, SLC12A8, SAMD9, AAAS, RIGI, POLR1HASP, DRC9, RECQL4, LOC100286937, MX1, NHERF1, VEZT, PLCB3, ZNF134, HINFP, IL17RB, ZDHHC18, METTL25B,
SCEL, CWF19L1, THBS3, H2BC10, ST6GALNAC5, PID1, ZNF107, LOC728498, POLR1F, SLC20A2, POLR3D, PPP4R3B, ASPSCR1, ZBTB3, LRRC8E, TRPM4, MAGEA6, PLCG2, PRR7, PLEKHF1, TMEM53, CCL20, TMEM132A, SPSB1, BTBD2,
TH, FBXL7, LOC100288939, CDK5RAP2, H3C2, TTC23, GUSBP3, TUBA3C, ARHGAP45, ARHGAP11A, DNM1, PRKAA2, BICRA, RHPN1-AS1, CD70, RANBP17, PCID2, PDGFRL, TNS2, LOC171220, EDC3, CDIPT, TNKS2, DENND5B, TUBB2B
